# CPC019 MCF7 6H-BRD-K53610452-10.0

Organism: Homo sapiens
Source: Enrichr library LINCS L1000 Chem Pert
Set type: genes differentially expressed after treatment with a drug or compound
Resource: https://clue.io/

Up-regulated or higher (57):
ADH5, AKAP13, ALDH9A1, ALPG, APEH, APOC1, BATF, BTNL2, CAPN10, CASP1, CDC14B, CDC20, CDH3, CHRND, CIZ1, CLTA, DICER1, EML3, ENPP1, EP400, ERG, FEZ2, GCLC, HLA-DRA, IGHM,
ISYNA1, ITPR1, JADE2, JAG2, KIF22, LOX, MLN, NOTCH1, NPRL3, PMS2P5, PRDX3, PRKCI, PSMD10, RELB, SEC63, SLC27A3, SOS2, SYNRG, TALDO1, TCP11L1, THAP12, TMEM230, TSKU, XK, ZKSCAN5,
ZNF821, ZNF83, ZNF862, ZWILCH, ZWINT, ZXDB, ZXDC

Down-regulated or lower (18):
GATA3 HADHB ERN1 ACO2 GAS2 CYP2A7 EIF4E2 ADRB2 DRAP1 ACOX1 CA5BP1 DEXI DDX10 AHNAK DUSP26 ASIC2 ASGR2 GSDME
